Organism: Homo sapiens
Source: Enrichr library LINCS L1000 Chem Pert
Set type: genes differentially expressed after treatment with a drug or compound
Resource: https://clue.io/

Up-regulated or higher (118):
- ABCC3 (ATP binding cassette subfamily C member 3)
- ACACA (acetyl-CoA carboxylase alpha)
- ACOX1 (acyl-CoA oxidase 1)
- ACOX3 (acyl-CoA oxidase 3, pristanoyl)
- ADCYAP1 (adenylate cyclase activating polypeptide 1)
- ADH5 (alcohol dehydrogenase 5 (class III), chi polypeptide)
- AIRIM (AFG2 interacting ribosome maturation factor)
- AKR1C1 (aldo-keto reductase family 1 member C1)
- AKR1C2 (aldo-keto reductase family 1 member C2)
- ALDH1L1 (aldehyde dehydrogenase 1 family member L1)
- ALDH9A1 (aldehyde dehydrogenase 9 family member A1)
- ALDOA (aldolase, fructose-bisphosphate A)
- ALG8 (ALG8 alpha-1,3-glucosyltransferase)
- ANKRA2 (ankyrin repeat family A member 2)
- ANXA2P1 (annexin A2 pseudogene 1)
- ANXA2P2 (annexin A2 pseudogene 2)
- AOX1 (aldehyde oxidase 1)
- APMAP (adipocyte plasma membrane associated protein)
- APOE (apolipoprotein E)
- ARHGEF15 (Rho guanine nucleotide exchange factor 15)
- ARHGEF3 (Rho guanine nucleotide exchange factor 3)
- ARID4B (AT-rich interaction domain 4B)
- ARMC6 (armadillo repeat containing 6)
- ASB6 (ankyrin repeat and SOCS box containing 6)
- ASCL1 (achaete-scute family bHLH transcription factor 1)
- ATP11B (ATPase phospholipid transporting 11B (putative))
- ATXN2L (ataxin 2 like)
- AVIL (advillin)
- B3GALT1 (beta-1,3-galactosyltransferase 1)
- BAIAP2 (BAR/IMD domain containing adaptor protein 2)
- BET1 (Bet1 golgi vesicular membrane trafficking protein)
- BNC2 (basonuclin zinc finger protein 2)
- BTN3A2 (butyrophilin subfamily 3 member A2)
- C5 (complement C5)
- CACNA1D (calcium voltage-gated channel subunit alpha1 D)
- CAPN6 (calpain 6)
- CARD10 (caspase recruitment domain family member 10)
- CASP10 (caspase 10)
- CASP6 (caspase 6)
- CAV2 (caveolin 2)
- CBLL1 (Cbl proto-oncogene like 1)
- CCDC144A (coiled-coil domain containing 144A)
- CCDC92 (coiled-coil domain containing 92)
- CCR9 (C-C motif chemokine receptor 9)
- CD209 (CD209 molecule)
- CDC20 (cell division cycle 20)
- CDC25B (cell division cycle 25B)
- CDH3 (cadherin 3)
- CDHR1 (cadherin related family member 1)
- CDKN2A (cyclin dependent kinase inhibitor 2A)
- CEBPD (CCAAT enhancer binding protein delta)
- CEP76 (centrosomal protein 76)
- CFH (complement factor H)
- CHN2 (chimerin 2)
- CLDND1 (claudin domain containing 1)
- CLEC1B (C-type lectin domain family 1 member B)
- CLEC4A (C-type lectin domain family 4 member A)
- CLN3 (CLN3 lysosomal/endosomal transmembrane protein, battenin)
- CNPPD1 (cyclin Pas1/PHO80 domain containing 1)
- COTL1 (coactosin like F-actin binding protein 1)
- CRB1 (crumbs cell polarity complex component 1)
- CRTC3 (CREB regulated transcription coactivator 3)
- CRY2 (cryptochrome circadian regulator 2)
- DCAF6 (DDB1 and CUL4 associated factor 6)
- DHX38 (DEAH-box helicase 38)
- DNMT3L (DNA methyltransferase 3 like)
- DUSP22 (dual specificity phosphatase 22)
- EP300 (EP300 lysine acetyltransferase)
- EPN2 (epsin 2)
- EPRS1 (glutamyl-prolyl-tRNA synthetase 1)
- EPS15L1 (epidermal growth factor receptor pathway substrate 15 like 1)
- ERGIC3 (ERGIC and golgi 3)
- ERLIN1 (ER lipid raft associated 1)
- ETV2 (ETS variant transcription factor 2)
- FAM53C (family with sequence similarity 53 member C)
- FDFT1 (farnesyl-diphosphate farnesyltransferase 1)
- FGFR2 (fibroblast growth factor receptor 2)
- GATA1 (GATA binding protein 1)
- GCLC (glutamate-cysteine ligase catalytic subunit)
- GGT1 (gamma-glutamyltransferase 1)
- GNA11 (G protein subunit alpha 11)
- GNAI2 (G protein subunit alpha i2)
- GPER1 (G protein-coupled estrogen receptor 1)
- HERC5 (HECT and RLD domain containing E3 ubiquitin protein ligase 5)
- HEXB (hexosaminidase subunit beta)
- HLA-DRA (major histocompatibility complex, class II, DR alpha)
- HLF (HLF transcription factor, PAR bZIP family member)
- HTR5A (5-hydroxytryptamine receptor 5A)
- IDUA (alpha-L-iduronidase)
- IFT122 (intraflagellar transport 122)
- IGF1R (insulin like growth factor 1 receptor)
- INTS3 (integrator complex subunit 3)
- KIAA0753 (KIAA0753)
- LHCGR (luteinizing hormone/choriogonadotropin receptor)
- LST1 (leukocyte specific transcript 1)
- MOG (myelin oligodendrocyte glycoprotein)
- MPC2 (mitochondrial pyruvate carrier 2)
- MRPL12 (mitochondrial ribosomal protein L12)
- NOP14-AS1 (NOP14 antisense RNA 1)
- NPRL3 (NPR3 like, GATOR1 complex subunit)
- PKP3 (plakophilin 3)
- PLS1 (plastin 1)
- POP4 (POP4 ribonuclease P/MRP subunit)
- PROS1 (protein S)
- PTK2B (protein tyrosine kinase 2 beta)
- RAC2 (Rac family small GTPase 2)
- REEP5 (receptor accessory protein 5)
- RELB (RELB proto-oncogene, NF-kB subunit)
- SDHAF3 (succinate dehydrogenase complex assembly factor 3)
- SPAG7 (sperm associated antigen 7)
- SPATA6 (spermatogenesis associated 6)
- STK10 (serine/threonine kinase 10)
- TBC1D1 (TBC1 domain family member 1)
- TP53 (tumor protein p53)
- TRAP1 (TNF receptor associated protein 1)
- USP14 (ubiquitin specific peptidase 14)
- UTP25 (UTP25 small subunit processome component)
- VAV3 (vav guanine nucleotide exchange factor 3)

Down-regulated or lower (74):
- ABCC6 (ATP binding cassette subfamily C member 6)
- ACRV1 (acrosomal vesicle protein 1)
- ACTB (actin beta)
- ADAM5 (ADAM metallopeptidase domain 5 (pseudogene))
- AGFG2 (ArfGAP with FG repeats 2)
- ANK3 (ankyrin 3)
- ASB1 (ankyrin repeat and SOCS box containing 1)
- ASTN1 (astrotactin 1)
- AVEN (apoptosis and caspase activation inhibitor)
- B4GALT4 (beta-1,4-galactosyltransferase 4)
- BCAR3 (BCAR3 adaptor protein, NSP family member)
- BCL6 (BCL6 transcription repressor)
- BCR (BCR activator of RhoGEF and GTPase)
- BMP15 (bone morphogenetic protein 15)
- CACNA1I (calcium voltage-gated channel subunit alpha1 I)
- CCPG1 (cell cycle progression 1)
- CD86 (CD86 molecule)
- CDK10 (cyclin dependent kinase 10)
- CEACAM1 (CEA cell adhesion molecule 1)
- CEACAM21 (CEA cell adhesion molecule 21)
- CES3 (carboxylesterase 3)
- CHD7 (chromodomain helicase DNA binding protein 7)
- CHI3L2 (chitinase 3 like 2)
- CIITA (class II major histocompatibility complex transactivator)
- CNIH1 (cornichon family member 1)
- COA1 (cytochrome c oxidase assembly factor 1)
- COL6A1 (collagen type VI alpha 1 chain)
- CXCL13 (C-X-C motif chemokine ligand 13)
- DAXX (death domain associated protein)
- DCAKD (dephospho-CoA kinase domain containing)
- DDB2 (damage specific DNA binding protein 2)
- DNAI1 (dynein axonemal intermediate chain 1)
- DNAJC4 (DnaJ heat shock protein family (Hsp40) member C4)
- DPM3 (dolichyl-phosphate mannosyltransferase subunit 3, regulatory)
- DR1 (down-regulator of transcription 1)
- DRAM1 (DNA damage regulated autophagy modulator 1)
- EIF3B (eukaryotic translation initiation factor 3 subunit B)
- EPOR (erythropoietin receptor)
- ERG (ETS transcription factor ERG)
- FBXO5 (F-box protein 5)
- FTSJ1 (FtsJ RNA 2'-O-methyltransferase 1)
- FUS (FUS DNA/RNA binding protein)
- GABPB1 (GA binding protein transcription factor subunit beta 1)
- GCNT3 (glucosaminyl (N-acetyl) transferase 3, mucin type)
- GFI1B (growth factor independent 1B transcriptional repressor)
- GK (glycerol kinase)
- HAMP (hepcidin antimicrobial peptide)
- HROB (homologous recombination factor with OB-fold)
- HUNK (hormonally up-regulated Neu-associated kinase)
- IARS2 (isoleucyl-tRNA synthetase 2, mitochondrial)
- IFI44L (interferon induced protein 44 like)
- MYL9 (myosin light chain 9)
- NPC1 (NPC intracellular cholesterol transporter 1)
- NRG1 (neuregulin 1)
- NUP133 (nucleoporin 133)
- PIP4K2B (phosphatidylinositol-5-phosphate 4-kinase type 2 beta)
- POLR1HASP (POLR1H antisense, pseudogene)
- PRB1 (proline rich protein BstNI subfamily 1)
- PRKCD (protein kinase C delta)
- RPN1 (ribophorin I)
- SLC14A2 (solute carrier family 14 member 2)
- STAT5B (signal transducer and activator of transcription 5B)
- TFDP1 (transcription factor Dp-1)
- TOR1A (torsin family 1 member A)
- TXNL4B (thioredoxin like 4B)
- URI1 (URI1 prefoldin like chaperone)
- YRDC (yrdC N6-threonylcarbamoyltransferase domain containing)
- ZNF839 (zinc finger protein 839)
- ZNF84 (zinc finger protein 84)
- ZNF93 (zinc finger protein 93)
- ZNRF4 (zinc and ring finger 4)
- ZP2 (zona pellucida glycoprotein 2)
- ZPBP (zona pellucida binding protein)
- ZYX (zyxin)

Gene list: CPC006 HT29 24H-phorbol-12-myristate-13-acetate (pma)-10.0
